Organism: Homo sapiens
Source: Harmonizome dataset Carcinogenome Chemical Perturbation Carcinogenicity Signatures
Set type: small molecule perturbation
Association: gene-small molecule perturbation associations by differential expression of gene following small molecule perturbation
Measurement: gene expression by L1000 assay

Increased expression (26):
- INTS3 (integrator complex subunit 3)
- SMIM40 (small integral membrane protein 40)
- PRR7 (proline rich 7, synaptic)
- GABPB1 (GA binding protein transcription factor subunit beta 1)
- IL4R (interleukin 4 receptor)
- KIFC1 (kinesin family member C1)
- HYOU1 (hypoxia up-regulated 1)
- PBLD (phenazine biosynthesis like protein domain containing)
- MSH5 (mutS homolog 5)
- PEX11A (peroxisomal biogenesis factor 11 alpha)
- SQOR (sulfide quinone oxidoreductase)
- MXD3 (MAX dimerization protein 3)
- FANCI (FA complementation group I)
- PDLIM1 (PDZ and LIM domain 1)
- CDK18 (cyclin dependent kinase 18)
- IGHMBP2 (immunoglobulin mu DNA binding protein 2)
- ACP5 (acid phosphatase 5, tartrate resistant)
- RECQL4 (RecQ like helicase 4)
- CENPU (centromere protein U)
- PVRIG (PVR related immunoglobulin domain containing)
- GDPD5 (glycerophosphodiester phosphodiesterase domain containing 5)
- BAMBI (BMP and activin membrane bound inhibitor)
- FANCG (FA complementation group G)
- SNX10 (sorting nexin 10)
- ACP2 (acid phosphatase 2, lysosomal)
- FAAP24 (FA core complex associated protein 24)

Decreased expression (24):
S100P, MCUR1, EIF5, BIRC2, RPS4Y1, MT1X, PSMD10, TRIB1, IER3, CIAPIN1, YAP1, FAT1, LASP1, LOC124907782, RHOB, SNX16, GDE1, KPNA4, NOP14, MAP4, NOP16, BHLHE40, TBX3, SLC35F2

Set: CRCGN015_HEPG2_48H:K12
wortmannin 1.11 um perturbation at 48 h in HEPG2 (Carcinogenome)
